LJP007 A549 24H-SB-525334-10
Homo sapiens, Enrichr library LINCS L1000 Chem Pert

Set type: genes differentially expressed after treatment with a drug or compound
Resource: https://clue.io/

Up-regulated or higher (16):
LGALS4 DNM1L TSC22D3 CFB CHAC1 ARHGEF2 PHGDH CHI3L1 HTRA1 CA12 STC2 PCK2 CLC NUPR1 PSAT1 CA2

Down-regulated or lower (3):
TCEAL9, CYTH1, RARRES1
